Screen: Cell-essential genes in KM12
Species: Homo sapiens
Database: BioGRID ORCS
Description: Genes with a Scaled Bayesian Factor (BF) greater than 0 were identified as fitness genes (hits) for this cell line in this CRISPR screen. The modified BAGEL analysis computed gene-level BFs by the sgRNAs by averaging them instead of summing them. A 5% FDR threshold was used.
Cells: KM12 (Colonic Cancer Cell Line)
Setup: Timecourse, 14 Days
Phenotype: cell proliferation
Library: Human CRISPR Library v.1.1 (CRISPRn, knockout, Cas9)
Format: Pool, negative selection
Genes scored: 17995
Analysis: BAGEL
Hit criterion: Score.1 (Bayes Factor) > 0.0
Study: Behan FM (2019), PMID 30971826

Hits (1227):
PLGLB2, CCT6A, UTP11, SYMPK, GINS2, PSMC2, ORC6, DHX9, SLU7, RAD51, ATP6V0C, SNW1, PUF60, POLR1F, RPL13, CCT8, RPL13A, NUTF2, VPS28, PPWD1, RANGAP1, CTDP1, HINFP, RPL6, HSPA9,
WDR33, SSU72, NEDD1, POLR2C, RPL36, EIF3A, HAUS1, EEF1A1, PRELID1, IMP3, RPL8, PRPF19, YRDC, XAB2, WRN, VCP, UBL5, UBA52, THOC2, SRSF3, SRP54, SPC25, SNRPG, SNRPF, SNRPE,
SNRPD3, SNRPA1, SMU1, PRELID3B, SF3B5, SF3B3, SF3B6, SCD, SARS1, RSL24D1, RRM1, RPS7, RPS4X, RPS3, RPS28, RPS23, RPS21, RPS20, RPS18, RPS16, RPS15, RPL5, RPL37A, RPL34, RPL32,
RPL31, RPL3, RPL23, RPL21, RPL19, RPL18A, RPL17, RPL15, RPL10A, RPA3, RPA1, RGPD6, RAN, PSMB3, PSMA6, PSMA3, PSMA2, PSMA1, PRPF38A, POLR2G, POLR2B, POLR2A, POLD1, PKMYT1, PHF5A,
PHB2, PHB1, NPIPA5, SNU13, NARS1, LSM5, LSM3, LSM2, KIF11, IPO13, H2BC7, GTPBP4, FAU, FAM86B1, ERH, EIF1AX, EFTUD2, ECD, CPSF3, CDK1, CDC7, CDC27, CCT3, BCL2L2-PABPN1, BANF1,
TCP1, COPB2, TRMT112, CWC22, RPS12, RPL30, RBX1, RPSA, GINS1, SRSF2, RPS11, NCBP2, MFAP1, EEF2, RUVBL2, WEE1, RPS8, RPL11, GRB2, EPRS1, CSE1L, CRNKL1, SPC24, PFDN6, SNRPD1,
DHFR, NCBP1, NOP58, RPS15A, MAGOH, SF3A3, SAP30BP, SUPT16H, SF1, GSPT1, RBMX, PLK4, QARS1, DTL, HNRNPL, SEH1L, RRN3, NSF, AQR, YARS1, PPIL2, UBE2I, SNRNP35, DYNC1I2, KIN,
RPL27A, IARS1, CDC45, MED11, ABCE1, ICE1, RRS1, UPF2, RHEB, MAT2A, CDT1, VARS1, EIF4A3, RIOK1, MAK16, PRPF4, CDC16, DARS1, NUP133, NAPA, RSL1D1, SRSF1, AARS1, CLP1, COPB1,
MED6, INTS11, RPA2, NUP88, GNL3, AURKB, PCNA, CKAP5, RPS19, PRPF31, IGBP1, NUP153, ANAPC10, TICRR, PELO, HAUS3, PLK1, ACTL6A, EIF4E, ESPL1, PCBP1, TUBG1, PSMC4, POLR2F, RPS14,
MFN2, ATP6V0D1, PPP1R11, RTF2, SNRNP27, PMPCB, NUP160, GPN2, MTREX, DDX54, HMGCS1, PAK1IP1, NUP93, HNRNPK, INTS4, CFAP298, DNM2, DTYMK, PSMD12, PSMD6, SNRNP200, RPLP1, EIF3D, POLR2D, MCM7,
ATP6V1B2, DDB1, UFD1, H2BC3, NIP7, CIAO3, SDAD1, KRTAP5-10, GTF2B, RBM17, TPR, HSPA8, CHEK1, PRPF8, SEC61A1, CMPK1, DONSON, MARS1, EIF2S3, PSMA7, RPL12, MCM2, MDN1, PSMC3, SCAP,
GMPS, INTS6, RPS13, COPS5, POLR3B, RPL7, PAFAH1B1, NOP16, RIOK2, CDK9, RPF2, ARMC7, LAS1L, NUBP1, GPN1, SEC13, KIF23, PSMB2, EIF3F, SRP19, PCF11, XRCC6, EIF3B, PRIM1, COPZ1,
VPS25, INTS7, PSMB5, CDC20, THOC1, TANGO6, PPIA, RPS25, PPP1R10, ATP6V1A, DDX47, ACTR10, LCE1A, INTS9, LSM7, LUC7L3, ABCF1, RPL23A, RPL7L1, FCF1, CEP192, RPL22, RPL35, RPL26, KPNB1,
PNO1, MCM3AP, PSMA5, SPDL1, PRPF38B, ZNHIT2, CDC23, U2AF1, TRAPPC8, TUBGCP4, TONSL, DUT, LSM4, HAUS4, POLR3A, MYC, RPL7A, SPOUT1, NKAP, H2AC14, GTF2A2, NOP53, POLR2E, TRNT1, SDE2,
EIF4G1, PSMD3, ISCU, SRSF7, GMNN, RPAIN, HSPE1, CHAF1B, WDR43, SNRPD2, RRM2, ALYREF, EIF3I, POLR2H, PSMB4, CDC5L, HCFC1, BIRC5, RPL35A, NIFK, DHX8, GINS4, RPS27A, SNAP23, USP39,
COPA, EXOSC3, RPAP1, RPL36A, INTS2, USPL1, PSMC6, TIMM13, RPS5, SMC1A, ADSL, ALDOA, THOC5, MED4, SART3, SNRNP25, MED31, PSMD2, WDR70, EIF2B4, ZPR1, PWP2, TSR2, DHX16, CCDC86,
PHAX, MCM6, TTC27, EXOSC6, NUDT21, COPE, YJU2, NRF1, CENPK, RPLP0, TOPBP1, CDC123, PMPCA, MAD2L1, RCL1, RPL14, PAM16, ARL2, RNF113A, TARS1, BRF2, ZNG1C, PFDN2, NUP155, EIF2B5,
GABPA, POLR2I, NXT1, EIF2B2, PSMB1, CCT7, PSMA4, POLA2, URI1, DNAJC11, ZNF407, PDCD7, SMG1, CCNK, MCM5, KIF18A, SF3A2, DDX56, TFRC, U2SURP, ERCC3, KARS1, TXNL4A, SACM1L, DNTTIP2,
DBR1, USP37, CAPZB, ABT1, AFG3L2, UTP4, CPSF2, RPP14, RPL38, RPL18, RPS9, PSMD14, IPO11, HEATR1, ZNF830, SF3A1, SMC4, PPP1CB, CLTC, UBTF, SUPT5H, AP2S1, EIF1AD, ALG1L1P, NOL7,
NRDE2, NOL9, CEBPZ, ELL, GTF2E2, UPF1, NOL8, FAM50A, GARS1, CDC73, CARS1, RPF1, CHMP6, PRMT1, KAT8, NDUFC2-KCTD14, DIMT1, H2BC18, POLR2L, TTC1, RPLP2, TBCD, ANAPC2, NSA2, DDX59,
DDX18, POLR2K, DENR, COPS6, LCE1E, RPP38, H2BC9, ANKLE2, IMP4, SAMM50, MEPCE, WDR75, FARSB, WDR82, SIN3A, U2AF2, CCT2, EIF2B3, CTR9, MTX2, RPL27, TIMELESS, TFIP11, RPS24, BYSL,
SF3B4, IPO7, MZT1, PNN, DHDDS, TNPO3, DYNC1H1, EXOSC7, POP5, RNF20, SLC7A6OS, TBC1D3F, RPL4, PSMB7, RUVBL1, AK6, WDR3, VIRMA, LARS1, BUD31, UBA1, DDX39B, PCID2, POLE2, H3-4,
MPHOSPH10, THOC7, NUP85, DDX10, WDR46, CTNNB1, TTK, ARCN1, WARS1, RBBP6, RMP64, MBTPS1, RFC5, ORC1, TRAPPC3, RFC4, SUPT6H, RBM25, POLR3F, EIF3CL, SBDS, MED28, DBF4, NDC80, ETF1,
MCRS1, PES1, RFC3, RARS1, ADSS2, MED20, ISY1, PSMB6, ATP6V1E1, CCT5, RFC2, UTP18, WDR48, POLD2, CTCF, URB2, POLR2M, PTTG1, AP2M1, SDHC, DDX27, PWP1, RRP1, DHX38, CDC6,
TUBGCP3, H2AC6, TUT1, YBX1, SLC9B1, BUD23, AAMP, SF3B2, ANAPC1, ZRSR2, RRP15, POLR3E, RFC1, ELOC, NUS1, ATP6V1D, NAA50, DHX15, VMA22, ISG20L2, POLR1C, NSL1, NUF2, RAD17, XRCC5,
GOSR2, CENATAC, RAMAC, ATP6AP2, POLD3, PYROXD1, RHOQ, 729574, SNAPC4, EXOC3, PABPN1, WDR36, H2BC11, H2BC4, SNRNP70, RACK1, POLA1, BORA, THOC3, SEC61G, CINP, GBF1, PREB, UTP15, ANAPC4,
SRPRA, RAD51C, CENPE, RAE1, ZBTB35, POP1, NRBP1, EIF5, CHMP2A, TUBGCP2, MED29, ZMAT2, ISY1-RAB43, GUK1, MED22, NOL10, RNPS1, NEDD8, EIF2S1, KANSL2, ATP6V1G1, NPLOC4, KRTAP5-11, NAMPT, MMS22L,
TXNL4B, PSMD13, NOP14, BMS1, RPS6, DHX37, EEF1B2, WDHD1, DHFR2, DNAJC17, NVL, PSMD1, TUBA1C, CDC37, BRF1, GTF2E1, MRTO4, TP53RK, CDK7, HAUS6, POMP, HNRNPC, NUP214, PMF1, KRTAP5-6,
AHCTF1, PTPN23, EIF5B, MED30, FARSA, PGAM4, H2BC13, BCAS2, VDAC1, AKIRIN2, SFPQ, DDX24, FBXO5, BRIX1, MAX, GPKOW, IFITM3, FAM32A, POLE, INTS8, GEMIN5, SGO1, EEF1G, BUB1, NPM1,
GRPEL1, ZWINT, SRRT, EIF5A, ATP1A1, CIAPIN1, SPRTN, RRP9, EIF1, EIF2S2, MTBP, KNL1, NOC2L, SCFD1, TSG101, DSCR4, MED17, CENPN, FIP1L1, IQCB1, PSMG2, GTF2A1, GINS3, NOL6, SENP6,
DDX41, DNAJC19, USP17L5, NUP107, SRBD1, ATP5MG, EFL1, CHAF1A, RNMT, INO80, PSMG4, AFG2A, TUBGCP5, EXOSC2, TGS1, MED27, RPAP2, EIF4G2, CDK11A, MED9, ENY2, RNPC3, PSMG3, RPS10, TOP2A,
POP4, RNGTT, MTOR, SPCS3, PRPF6, TIPIN, SNAPC2, RBMX2, RBBP5, NOL12, UBAP1, YAE1, KPNA4, WDR7, TIMM44, H2BC26, SASS6, TUBB4B, POM121C, TMA7, STIL, PSMD11, ALG11, PLRG1, GPS1,
SKP1, HAUS8, WDR12, GNL2, COPS2, NUDT4, TUBA1B, TRPM7, DDX20, NOB1, THAP1, PSMC1, CRCP, PRC1, MED10, RMP24, TRIAP1, RPAP3, RPS2, INCENP, ELP4, RGS13, COX20, EIF3M, UTP20,
ZNF335, TUBGCP6, EIF3C, BUD13, TMA16, HAUS7, UXT, COX17, TAF6, LCE1F, KRTAP9-4, MCM10, SKA1, CSTF3, RAD21, MED21, OSGEP, NPAT, FKBP1A, LSG1, CACTIN, EBNA1BP2, DHX36, SRCAP, CENPM,
ATP6V0B, HMGA1, TERF1, COPS8, SLC35B1, SART1, MED7, NUP98, LTO1, PPP3CB, HAUS5, PFDN1, PISD, PMF1-BGLAP, NLE1, ZBTB17, POLR1B, CIAO2B, SBNO1, PPP1R2, KRTAP4-11, BTF3, XRN2, TOMM40, EWSR1,
FNTA, DDX46, SNAPC1, PCYT1A, ZMAT5, POTEM, ESF1, UTP6, TRRAP, TEX10, DDX51, PDE6H, PDRG1, COX19, MYBBP1A, PABPC1, LSM6, EIF6, IER3IP1, MIS12, ATR, RBM19, HNRNPU, USP36, ZNG1A,
URB1, H2BC6, LTV1, NCAPG, NAPG, PAF1, MIMS1, SPCS2, FBL, ABCB7, DKC1, UBA2, TARDBP, SPDYE1, YWHAE, KANSL3, NOP10, UTP25, H2AC17, MASTL, POTEJ, RPP40, POLR1A, CDAN1, RBM8A,
SHC1, TOMM22, IMMT, RPP30, PPP1R7, UBB, NMD3, CTPS1, OPA1, NUP205, GTF2F1, POLR3H, GOT2, PRAMEF6, CHERP, COPS4, MED12, DDX49, PRPF18, SAP18, SLBP, GEMIN8, SYF2, PFAS, SS18L2,
ARL4A, ILF3, BUB1B, PNISR, SLC7A1, SOD1, SNRPC, RPTOR, IMPDH2, ARF4, MRPS21, DEFB129, SRP68, PRP4K, BDP1, EXOSC4, EIF5AL1, RPL37, TPM3, RBBP8, HIGD2A, DDX55, DCTN3, MCM4, RTF1,
PELP1, H2BC8, SMG5, TAF1B, CHCHD3, MYBL2, DHX33, CENPC, ATP6AP1, ESS2, NHP2, SSB, FSAF1, TAF10, ATP6V1F, GGTLC2, KRTAP12-4, MT1B, STRAP, UBE2V1, BUB3, RPS29, INTS3, GTF2F2, PTMA,
ACTG1, COPG1, NACA, H2AC12, PPP1R12A, NFYC, SNAPC3, ANAPC5, RAB6A, HNRNPH1, WDR5, DCTN5, METAP1, USP1, MAP1LC3B, CCDC12, TRAPPC1, WDR25, LAGE3, PPAN, CRCT1, PRPF40A, FCGR1BP, BOP1, TROAP,
KRTAP5-1, PPP1R15B, TMEM183A, STX18, CSNK2B, EXOSC5, UGT1A5, SLC20A1, DDX23, NUCLEOLIN, OTOP1, NOC4L, LIN52, PRR13, RTTN, MRPL34, RABL2A, TEX19, H2AJ, USP10, SEM1, ATP6V1H, YTHDC1, AURKA, PPIE,
OLA1, CUL3, NAT10, CAB39, SETD1A, HSPA5, TPX2, DCTN6, DUXA, RBM48, ORC3, SLC25A38, ZNF85, CELSR2, CNOT1, HMGN5, FAM133A, CLSPN, NAA38, PSMD7, SNRPB, IK, NIPBL, EGR2, GPN3,
FAM133B, RRP7A, PPP2R1A, METTL18, RALBP1, EXOC2, KAT5, BRCA2, CENPI, CDC26, WDR77, FNTB, LSM11, CLPB, DSN1, CSNK1A1, BTAF1, AATF, SMC2, SMARCE1, PRPF3, PGGT1B, PRKACA, CHKA, ANAPC11,
UTP14A, MCM3, UBE2L3, FPGS, SVBP, WDR24, DNAAF10, RPL10, LONP1, GTF2H1, TTF1, H2BC15, TUBB, H2AC11, CD3D, ZNF181, TOR1AIP2, ZNF486, TUBG2, ZNF98, SRFBP1, ARIH1, WDR18, DUSP4, SSX2,
HTATSF1, H2BC12, DET1, GEMIN7, SHLD1, BANP, SCGB1C1, NGDN, TPRKB, BACC1, POU5F1, MIOS, SRP9, POTEI, RBM42, CCT4, HMGCR, RGPD2, MED14, SSRP1, MCTS1, VTI1B, RNASEK, NCAPH, RPP21,
WBP11, GTF2H2C, AZGP1, TMEM167A, ZNF212, NFYB, RBM14, UBR4, ACIN1, DAP, ERCC2, H2AB1, TMEM230, RAB10, MT1E, EIF2B1, RABGGTB, BRMS1L, EAPP, THAP5, ARGLU1, IFNA4, RIC1, RBM18, NELFE,
RACGAP1, GABARAP, XRCC2, DIS3, GGPS1, EIF3J, NAA15, GTF2H4, BRD4, VPS18, TRAPPC11, AZI2, FAM25A, CWF19L2, LARP1B, DMAP1, STXBP3, POLR3K, GRAP, MAD2L2, TAF7, KRTAP4-7, VCY, KRTAP5-7, RB1CC1,
KLF16, BNIP3, SMS, PTMS, SNRNP48, SFTA2, ARPP19, RPE, ATP5PB, PTPN11, FAM204A, NOM1, RPL28, SMG6, DCTN2, SLC25A5, CEP135, CNOT3, UQCRH, POM121, NAA10, CDC40, FDX2, ATP2A2, VPS13D,
CMC1, RPL24
